Gene list: Ouabain (Octahydrate)_NCI-H2347
Species: Homo sapiens
Database: Harmonizome dataset Tahoe Therapeutics Tahoe 100M Perturbation Atlas
Description: Ouabain (Octahydrate) perturbation in NCI-H2347 cell line (Tahoe Therapeutics)
Set type: drug perturbation
Association: gene-drug perturbation associations by differential expression of gene following drug perturbation
Measurement: gene expression by RNA-seq

Increased expression (100):
- FN1 (fibronectin 1)
- NAMPT (nicotinamide phosphoribosyltransferase)
- NDRG1 (N-myc downstream regulated 1)
- HSPA5 (heat shock protein family A (Hsp70) member 5)
- ELL2 (elongation factor for RNA polymerase II 2)
- NFKB1 (nuclear factor kappa B subunit 1)
- ASPH (aspartate beta-hydroxylase)
- HIF1A (hypoxia inducible factor 1 subunit alpha)
- HSP90B1 (heat shock protein 90 beta family member 1)
- MAL2 (mal, T cell differentiation protein 2)
- ERO1A (endoplasmic reticulum oxidoreductase 1 alpha)
- HSP90AB1 (heat shock protein 90 alpha family class B member 1)
- NPM1 (nucleophosmin 1)
- IL6ST (interleukin 6 cytokine family signal transducer)
- NFKBIZ (NFKB inhibitor zeta)
- CCNL1 (cyclin L1)
- ITGB1 (integrin subunit beta 1)
- TFG (trafficking from ER to golgi regulator)
- DHX15 (DEAH-box helicase 15)
- G2E3 (G2/M-phase specific E3 ubiquitin protein ligase)
- DSCAM (DS cell adhesion molecule)
- PABPC1 (poly(A) binding protein cytoplasmic 1)
- DCBLD2 (discoidin, CUB and LCCL domain containing 2)
- TOP2A (DNA topoisomerase II alpha)
- CD83 (CD83 molecule)
- TXNRD1 (thioredoxin reductase 1)
- FAM3C (FAM3 metabolism regulating signaling molecule C)
- FHIP1A (FHF complex subunit HOOK interacting protein 1A)
- FXR1 (FMR1 autosomal homolog 1)
- MARCHF6 (membrane associated ring-CH-type finger 6)
- ADAM9 (ADAM metallopeptidase domain 9)
- SREK1 (splicing regulatory glutamic acid and lysine rich protein 1)
- MATR3 (matrin 3)
- PAPOLA (poly(A) polymerase alpha)
- FNDC3B (fibronectin type III domain containing 3B)
- RNF19A (ring finger protein 19A, RBR E3 ubiquitin protein ligase)
- KDM6A (lysine demethylase 6A)
- GPRC5A (G protein-coupled receptor class C group 5 member A)
- CDK17 (cyclin dependent kinase 17)
- UBA6 (ubiquitin like modifier activating enzyme 6)
- NPEPPS (aminopeptidase puromycin sensitive)
- RBM39 (RNA binding motif protein 39)
- TMEM131L (transmembrane 131 like)
- CD46 (CD46 molecule)
- GOLGA4 (golgin A4)
- KMT2E (lysine methyltransferase 2E (inactive))
- SLC5A3 (solute carrier family 5 member 3)
- PELI1 (pellino E3 ubiquitin protein ligase 1)
- EEF2 (eukaryotic translation elongation factor 2)
- SMG7 (SMG7 nonsense mediated mRNA decay factor)
- ANXA5 (annexin A5)
- USP9X (ubiquitin specific peptidase 9 X-linked)
- SLC38A1 (solute carrier family 38 member 1)
- MSMO1 (methylsterol monooxygenase 1)
- LRRFIP2 (LRR binding FLII interacting protein 2)
- ELF3 (E74 like ETS transcription factor 3)
- CXCL8 (C-X-C motif chemokine ligand 8)
- BIRC3 (baculoviral IAP repeat containing 3)
- ATP1B1 (ATPase Na+/K+ transporting subunit beta 1)
- STRN3 (striatin 3)
- ARRDC3 (arrestin domain containing 3)
- RAD21 (RAD21 cohesin complex component)
- NRIP1 (nuclear receptor interacting protein 1)
- MDM2 (MDM2 proto-oncogene)
- RTN4 (reticulon 4)
- MAP4K4 (mitogen-activated protein kinase kinase kinase kinase 4)
- CDC73 (cell division cycle 73)
- RBPJ (recombination signal binding protein for immunoglobulin kappa J region)
- RNF145 (ring finger protein 145)
- DHX9 (DExH-box helicase 9)
- TM9SF3 (transmembrane 9 superfamily member 3)
- ZFAND3 (zinc finger AN1-type containing 3)
- CTNNB1 (catenin beta 1)
- MTMR3 (myotubularin related protein 3)
- DYRK1A (dual specificity tyrosine phosphorylation regulated kinase 1A)
- DENND4A (DENN domain containing 4A)
- PJA2 (praja ring finger ubiquitin ligase 2)
- CLINT1 (clathrin interactor 1)
- PTP4A2 (protein tyrosine phosphatase 4A2)
- WDFY3 (WD repeat and FYVE domain containing 3)
- ALCAM (activated leukocyte cell adhesion molecule)
- PPP2R2A (protein phosphatase 2 regulatory subunit Balpha)
- TRA2B (transformer 2 beta homolog)
- TOP1 (DNA topoisomerase I)
- NCKAP1 (NCK associated protein 1)
- SETD5 (SET domain containing 5)
- ARL5B (ARF like GTPase 5B)
- ANKRD28 (ankyrin repeat domain 28)
- ACSL3 (acyl-CoA synthetase long chain family member 3)
- RRAS2 (RAS related 2)
- CPNE8 (copine 8)
- ATP13A3 (ATPase 13A3)
- TNIP1 (TNFAIP3 interacting protein 1)
- NUP58 (nucleoporin 58)
- NEK7 (NIMA related kinase 7)
- GPCPD1 (glycerophosphocholine phosphodiesterase 1)
- CTNNA1 (catenin alpha 1)
- EEF1A1 (eukaryotic translation elongation factor 1 alpha 1)
- PPP1R15B (protein phosphatase 1 regulatory subunit 15B)
- ACTR3 (actin related protein 3)

Decreased expression (100):
LPP, SAMD4A, PTMA, FTL, TMSB10, ZSWIM6, ACTG1, PARP14, FBXO32, LIMCH1, EXT1, RNF213, GRB10, AHNAK, S100A10, ISG15, RPLP1, IFI27, ZBTB20, RAI14, IFI16, RIGI, MX2, KRT7, GOLGB1,
MAP3K13, DDX60L, TPT1, SQSTM1, TIMP2, IFI6, SP100, PGBD5, EFNA5, AGAP1, CTBP2, INTS6, CCND1, TEAD1, ARHGAP20, RPL8, RPS29, WSB1, PLEC, SOX4, IFITM3, MX1, ATXN1, RPS3, DDX60,
KDM5B, IFIT3, CUX1, STAT1, MAML2, G0S2, ETV6, RAB7A, AHNAK2, RPLP2, RPL35A, PDLIM5, OAS2, RAD51B, PHLDA2, ARHGEF3, RBM47, ITGA2, FHIT, SVIL, EXOC4, ATP11A, RPS8, BAZ1A, ITGA3,
RRBP1, MCU, RPS14, IFITM1, PRKCA, RPL28, ANKIB1, ASH1L, VCL, CAVIN1, ZC3HAV1, TBC1D22A, AEBP2, IGF2BP2, RPL34, MACF1, NUFIP2, DSPP, MYO1E, SAMD12, S100A9, TTC3, CSTB, RPS19, NSMCE2
